Insoluble Proteins Decreased In Cortex Of 8 Wk R6/2 Mice Vs WT PMID29166617
Mus musculus, Enrichr library HDSigDB Mouse 2021

Study: PMID:29166617
Set type: gene signatures collected for Huntington's disease research
Resource: https://www.hdinhd.org/

Genes (40):
Septin1, Kctd16, Plp1, Camk2a, Ddx1, Abhd16b, Rin1, Trappc8, Mapk10, Arhgap32, Phactr1, Syt2, Jcad, Abhd16a, Shank2, Dlgap3, Dlgap2, H2az2, Slc25a4, Lcmt2, Plec, Syt7, Mapk8, Grin2a, Lrrc59,
Psd3, Agap2, Dgkz, Pitpnm2, Gabbr2, H2az1, Septin5, Mbp, Zmynd11, Rap1gap, Trio, Ndrg2, Mast3, Synpo, Sorbs2
